CPC020 MCF7 6H-tamoxifen citrate-10.0
Homo sapiens, Enrichr library LINCS L1000 Chem Pert

Set type: genes differentially expressed after treatment with a drug or compound
Resource: https://clue.io/

Up-regulated or higher (4):
ABR, AKAP8L, MELK, NOTCH1

Down-regulated or lower (3):
- TCERG1 (transcription elongation regulator 1)
- LPGAT1 (lysophosphatidylglycerol acyltransferase 1)
- USP14 (ubiquitin specific peptidase 14)
